PPARA ACTIVATION MOUSE GSE17250 CREEDSID GENE 502 UP
Mus musculus (genes given as human orthologs), ChEA3 benchmark signatures

Content: genes that go up after a single transcription factor is knocked out, knocked down or overexpressed (GEO study)

Genes (256):
A2M, ABCB4, ABCD3, ABHD1, ABHD6, ACAA2, ACACB, ACAD11, ACADL, ACADS, ACADVL, ACAT1, ACOT1, ACOT12, ACOT2, ACOT4, ACOX1, ACSL1, ADAP2, ADCK2, ADPRS, ADRA2A, ADTRP, AGPAT3, AIRN,
ALDH3A2, ALDH9A1, ALPL, ANGPTL4, ARHGAP6, ASPG, ATE1, BACH2, BAIAP2L1, BMAL2, BPGM, CACHD1, CASP8, CCL5, CD14, CD36, CDA, CDCP1, CDK18, CEP170, CHD3, CHKB, CHN2, CHRNA2, CIDEA,
CIDEC, CLDN23, CLP1, CMBL, COL4A2, COX6B2, CPT1A, CPT1B, CPT2, CRAT, CREB3L3, CROT, CTIF, CTSE, DDB2, DDHD2, DDX28, DDX60, DECR1, DEFB1, DENND2B, DGKH, DHRS4, DOT1L, DPYS,
DUSP5, ECH1, ECI1, ECI2, ECT2, EEIG1, EHHADH, ELMOD3, ENC1, EPHX2, ETFB, ETFDH, ETS2, FABP1, FABP2, FAM13A, FBP2, FCGRT, FFAR4, FGF21, FOSL1, FOXA1, FOXP1, FRK, G0S2,
G6PC1, GALNT2, GLRX, GLUL, GPAM, GPAT3, GPR39, GRPEL2, HACD3, HADHA, HADHB, HGH1, HIF1A, HILPDA, HMGCS2, HMOX1, HSD17B11, HSD17B4, HSD17B7, HSDL2, HYAL1, IBA57, IFIT1, IGF2BP2, IMPA2,
INHBE, IVL, KLF10, KLF11, KLF4, KRT23, LAMB3, LAS1L, LEPR, LGALS4, LIPE, LLGL2, LMO4, LPCAT3, LPIN2, LRFN3, LRP5, LY6D, MAP2K2, MAP3K8, MAPRE3, MEF2D, MEIOB, MGLL, MLYCD,
MMD, MOB3B, MOGAT1, MTTP, MX2, MYD88, MYO5A, MYOM1, NAA80, NCEH1, NFIC, NIPAL2, NLE1, NR1I3, NT5DC2, OPLAH, OXSR1, PAPSS2, PAQR9, PCTP, PDK4, PEX11A, PIM3, PLAT, PLBD1,
PLIN2, PLIN5, PLLP, PNPLA2, POLR1B, POLR1G, PPARGC1B, PPCS, PPM1H, PPP2R2D, PRRG4, PRUNE1, PTGES, PTP4A3, PWP2, PXMP4, QPCT, QSER1, RAB15, RAB30, RAB9A, RALGAPA2, RAPGEF5, RETSAT, RGCC,
RIN2, RNF186, RPIA, RSAD2, SCYL2, SDCBP2, SDCCAG8, SERINC2, SERPINB9, SERTAD4, SGK2, SGMS1, SLC16A3, SLC22A5, SLC25A20, SLC25A22, SLC25A30, SLC25A34, SLC25A42, SLC27A2, SLC30A10, SLC35G1, SMOX, SNRK, SOX9,
SPIN4, ST14, ST3GAL5, SUSD1, TACC2, TDO2, TDRP, TECPR1, TECTB, TENM3, TENT4B, TIMM9, TINAGL1, TLCD5, TMCC3, TMEM125, TMEM184A, TMPRSS11F, TMTC2, TNIP1, TOR3A, TRIM25, TSEN54, TXNIP, UCP2,
VGLL3, VNN1, VWA8, ZBP1, ZC3H8, ZCCHC10
